# amiodarone-2434

Organism: Homo sapiens
Source: Harmonizome dataset CMAP Signatures of Differentially Expressed Genes for Small Molecules
Set type: small molecule perturbation
Association: gene-small molecule associations by differential expression of gene following small molecule perturbation
Measurement: gene expression by microarray

Increased expression (100):
- PCDHGA8 (protocadherin gamma subfamily A, 8)
- KCNQ1 (potassium voltage-gated channel subfamily Q member 1)
- KIF5A (kinesin family member 5A)
- ANKRD12 (ankyrin repeat domain 12)
- PIP4K2B (phosphatidylinositol-5-phosphate 4-kinase type 2 beta)
- KRT24 (keratin 24)
- KHSRP (KH-type splicing regulatory protein)
- FGFR2 (fibroblast growth factor receptor 2)
- ACVR1B (activin A receptor type 1B)
- RAB11B (RAB11B, member RAS oncogene family)
- S100A13 (S100 calcium binding protein A13)
- AP4E1 (adaptor related protein complex 4 subunit epsilon 1)
- FGF6 (fibroblast growth factor 6)
- BIN1 (bridging integrator 1)
- ERG (ETS transcription factor ERG)
- NCLN (nicalin)
- ZNF75D (zinc finger protein 75D)
- MAP6D1 (MAP6 domain containing 1)
- ETAA1 (ETAA1 activator of ATR kinase)
- B3GALT4 (beta-1,3-galactosyltransferase 4)
- KCNJ5 (potassium inwardly rectifying channel subfamily J member 5)
- PAX2 (paired box 2)
- MNMIP1 (manchette microtubule inner protein 1)
- SOX2 (SRY-box transcription factor 2)
- SMAD5 (SMAD family member 5)
- SALL2 (spalt like transcription factor 2)
- KRT85 (keratin 85)
- SLCO2A1 (solute carrier organic anion transporter family member 2A1)
- UTS2 (urotensin 2)
- PAPSS2 (3'-phosphoadenosine 5'-phosphosulfate synthase 2)
- TAS2R1 (taste 2 receptor member 1)
- TRAF5 (TNF receptor associated factor 5)
- ZMIZ2 (zinc finger MIZ-type containing 2)
- GPR137 (G protein-coupled receptor 137)
- TMEM63A (transmembrane protein 63A)
- FN1 (fibronectin 1)
- LRP2 (LDL receptor related protein 2)
- TFR2 (transferrin receptor 2)
- ZFP64 (ZFP64 zinc finger protein)
- KANK1 (KN motif and ankyrin repeat domains 1)
- SLC45A2 (solute carrier family 45 member 2)
- HOXC11 (homeobox C11)
- PLCD1 (phospholipase C delta 1)
- GPM6B (glycoprotein M6B)
- N4BP2L2-IT2 (N4BPL2 intronic transcript 2)
- POU2F2 (POU class 2 homeobox 2)
- H1-3 (H1.3 linker histone, cluster member)
- SLC12A4 (solute carrier family 12 member 4)
- SRR (serine racemase)
- LENEP (lens epithelial protein)
- FAM135A (family with sequence similarity 135 member A)
- UBOX5 (U-box domain containing 5)
- TM4SF5 (transmembrane 4 L six family member 5)
- METTL16 (methyltransferase 16, RNA N6-adenosine)
- RAB13 (RAB13, member RAS oncogene family)
- MFAP3 (microfibril associated protein 3)
- MYH14 (myosin heavy chain 14)
- PRLH (prolactin releasing hormone)
- RPL10L (ribosomal protein L10 like)
- TRGV5 (T cell receptor gamma variable 5)
- NAG18
- FOXA1 (forkhead box A1)
- NPC1 (NPC intracellular cholesterol transporter 1)
- SPAG8 (sperm associated antigen 8)
- ITGA8 (integrin subunit alpha 8)
- CDH6 (cadherin 6)
- LMO1 (LIM domain only 1)
- LAMA4 (laminin subunit alpha 4)
- SPDEF (SAM pointed domain containing ETS transcription factor)
- TMEM212 (transmembrane protein 212)
- SHOX2 (SHOX homeobox 2)
- SYNJ1 (synaptojanin 1)
- MBTD1 (mbt domain containing 1)
- ST8SIA3 (ST8 alpha-N-acetyl-neuraminide alpha-2,8-sialyltransferase 3)
- PPP2R2B (protein phosphatase 2 regulatory subunit Bbeta)
- COL6A1 (collagen type VI alpha 1 chain)
- VPS33A (VPS33A core subunit of CORVET and HOPS complexes)
- EIF1 (eukaryotic translation initiation factor 1)
- PCLO (piccolo presynaptic cytomatrix protein)
- STOML1 (stomatin like 1)
- MORN1 (MORN repeat containing 1)
- LRCH4 (leucine rich repeats and calponin homology domain containing 4)
- TP53I3 (tumor protein p53 inducible protein 3)
- TRAF4 (TNF receptor associated factor 4)
- CD47 (CD47 molecule)
- GPX3 (glutathione peroxidase 3)
- CAMP (cathelicidin antimicrobial peptide)
- GRIK5 (glutamate ionotropic receptor kainate type subunit 5)
- DRC4 (dynein regulatory complex subunit 4)
- C11orf16 (chromosome 11 open reading frame 16)
- SYDE1 (synapse defective Rho GTPase activating protein 1)
- ITGB3 (integrin subunit beta 3)
- CYB561 (cytochrome b561)
- SYNPO (synaptopodin)
- SVEP1 (sushi, von Willebrand factor type A, EGF and pentraxin domain containing 1)
- CNTNAP1 (contactin associated protein 1)
- ACTC1 (actin alpha cardiac muscle 1)
- CCL24 (C-C motif chemokine ligand 24)
- NPY6RP (neuropeptide Y receptor Y6, pseudogene)
- TBC1D2 (TBC1 domain family member 2)

Decreased expression (97):
ABCA7 ADGRE1 ANXA2P2 APOBEC3C ARMC6 ASAP1-IT1 ASH1L CCDC88C CCL4 CDA CDK3 CDK6 CDS2 CES3 CHST10 CNNM1 CNTLN CPNE7 CRELD1 CTNNBIP1 DEAF1 DGKG DNMT3B DOK3 DPEP2
EMID1 EMILIN2 ERN2 FBP1 FEM1C FGF23 FGGY GCH1 GIPC1 GNA13 GNRH1 GPHN GPR19 GTF2IRD1 HCFC2 HERC6 HNRNPA3P1 IGFBP2 IGSF6 ITGA2 KLHL28 KLHL36 LINS1 LOC257152 LRFN4
LY96 LZTS3 MCTP2 MIR22HG MRPL28 NEUROD4 NINJ2 OPA3 P2RY11 PCYT2 PGGHG PGP PIGH PMCH POLL POR PPM1E PWAR5 RELB RRAS SFMBT1 SLC27A5 SPATA1 SPR STEAP3
STX11 TCTN2 TFAP4 TIGD6 TRAC TRANK1 TSSC4 TTLL1 UBQLN4 UNC119 USB1 VEGFC VNN1 WDCP WDR33 ZNF134 ZNF137P ZNF197 ZNF32 ZNF428 ZNF76 ZSCAN16
